Gene set: AD-51-FB60_10uM
Species: Homo sapiens
Database: Harmonizome dataset NIBR DRUG-seq U2OS MoA Box Gene Expression Profiles
Description: Dose=10uM, 1-C-Ethylaminoadamantane (Novartis, 64245)
Link: https://pubchem.ncbi.nlm.nih.gov/compound/64245
Set type: drug perturbation
Association: gene-drug perturbation associations by differential expression of gene following drug perturbation
Measurement: gene expression by RNA-seq

Increased expression (19):
- ENAM (enamelin)
- KISS1 (KiSS-1 metastasis suppressor)
- HDAC5 (histone deacetylase 5)
- MFAP5 (microfibril associated protein 5)
- ATP6V0B (ATPase H+ transporting V0 subunit b)
- ADPRH (ADP-ribosylarginine hydrolase)
- PARP14 (poly(ADP-ribose) polymerase family member 14)
- C12orf43 (chromosome 12 open reading frame 43)
- CLN6 (CLN6 transmembrane ER protein)
- VGF (VGF nerve growth factor inducible)
- AZIN2 (antizyme inhibitor 2)
- CABP7 (calcium binding protein 7)
- RIMKLB (ribosomal modification protein rimK like family member B)
- C1GALT1 (core 1 synthase, glycoprotein-N-acetylgalactosamine 3-beta-galactosyltransferase 1)
- ARAP1 (ArfGAP with RhoGAP domain, ankyrin repeat and PH domain 1)
- LRCH4 (leucine rich repeats and calponin homology domain containing 4)
- CATSPER1 (cation channel sperm associated 1)
- TIMP1 (TIMP metallopeptidase inhibitor 1)
- GET3 (guided entry of tail-anchored proteins factor 3, ATPase)

Decreased expression (1730):
PXDN, SNAPC1, ECI2, ARF4, SLBP, MRPS35, SEPHS1, SSC4D, HDAC1, CHRAC1, TPM1, UBXN2A, POM121, RNF103-CHMP3, MCUR1, PSMD9, PIGW, S100A10, NMT2, TFRC, DNAJC1, TMSB4X, KDM5B, HADHB, PTPMT1,
HBEGF, POGK, IL10RB, BRI3BP, UBE2R2, CHAC1, HNRNPA0, NPR2, WDR5, MRPS10, CYTL1, VOPP1, IDH1, C9orf78, FAM114A1, TOP2A, IER5, RFK, MRPL46, DUSP12, MRPL24, SNRPF, ZDHHC16, RXYLT1, POLR3D,
PRPF4, ANP32B, VMP1, FSTL1, MAGEA11, THOC5, GLS2, SMAD3, MFN2, ATP6AP2, AGO2, DERPC, MBOAT2, IAH1, KCMF1, LAMA1, ASAH1, XPC, APLP2, MTPN, AAGAB, TEX261, CMAS, COQ4, QDPR,
HPCAL1, CDCA2, RPL15, ARHGEF40, MYC, NDUFB1, MAGOHB, COMMD2, NEFL, EIF5B, NAT10, ISCU, MFF, SLC25A32, CCNY, TIMMDC1, TSG101, UBE2F, TSLIG1, XAGE1A, VPS26A, EIF4EBP2, WAC, SLC41A3, LOXL1,
TP53BP1, TIMM9, CAMK2N1, SSRP1, PLEKHG3, L1CAM, GNAI3, ZMIZ1, SLC2A1, C5orf46, ANXA6, JKAMP, B4GALNT4, COX5A, SMTN, FKBP14, PRRC2B, SLC20A1, ADCY8, PPT2, NCS1, SAFB2, RHOB, CYB5B, BMPR2,
HP1BP3, NTAN1, AGFG1, EIF4A2, VKORC1, JOSD1, DDX46, PRKAG1, PGRMC1, RPS6KB1, ICMT, DPF2, ABHD10, HJURP, SEMA3B, WDR82, ITSN1, AAMDC, C11orf58, STARD3NL, REXO4, TWSG1, TSPYL5, NECAB3, NEIL2,
ZBTB5, RPS6, RNF10, POC1A, PHF20, XPNPEP1, C19orf53, NDC80, KIF23, CCM2, ATG5, SELENOS, GMNN, MRPL10, TRO, UNC119B, CERS6, CCNB1IP1, ADA, OSBPL10, INTS5, SLC39A14, ANXA1, COX19, DNAJA1,
BTN3A3, WDR59, PRKAB1, MCM4, MPP2, CSTF3, MAP3K3, RPL21, TMEM167B, PBX3, PCGF3, MOB1A, CENPV, PDPN, ATP1B3, MAGEA3, TRIM5, UQCRB, SEC11A, RANBP9, WWP2, GRHPR, NDUFV2, HOOK2, MPZL1,
MRGBP, DFFA, DCAF12, SLAIN2, IARS2, PSMA5, DNAJB1, RAB10, DYNLL2, PLS3, GNPAT, RMND5B, ZC3H15, KCTD10, AP2B1, LPIN1, ZNF74, NDUFS1, RAB1A, ACTR5, NXN, PGM1, ELP3, RTL8A, BAZ2A,
NDUFA1, FYTTD1, KRTAP2-3, TUSC3, MRPL30, LETMD1, UBE2L6, GTF3A, TMEM141, MUS81, MTMR14, POLR1B, MLLT6, DNAJC21, MAGEA6, GGH, ATP1B1, USP39, SMAP1, TFIP11, CCDC34, MPC1, HNRNPUL1, SMAD2, COA4,
AMMECR1L, RBM18, SH3BP5, PDCD6IP, IREB2, TIMM29, EHD2, YWHAG, FEM1C, TXNL4B, IMP4, BNIP3, NCOA1, ZNF239, HOOK3, CKAP2L, CCNG1, ORC5, CREB5, ACIN1, BLOC1S6, SUMO2, SIN3B, RNMT, SCRN1,
TMX4, NOP56, FKBP1C, SLC7A6, MESD, DMAC2L, DLG5, SLC25A21, ANXA2, CARS2, TFAM, LEPROT, MYO5B, CCDC22, ARMC10, CPSF2, MZT1, TRAK1, EIF3I, ANAPC15, MIGA2, COL1A1, NDRG3, CENPW, GMFB,
TXNL4A, MORF4L1, GNS, TMEM14C, DPY30, FEN1, SLC7A5, TMX1, TUBD1, AIG1, PABPN1, PRKDC, EIF1, MRPL53, RBM39, TOP2B, SLC2A11, CRTC3, TSPAN3, STX2, GNA13, MBTPS1, MRFAP1, TMEM50A, ATPAF1,
PTS, MKNK2, CDK4, DCUN1D2, SH2D5, VIM, ZNF384, USP22, GDF15, LPGAT1, INHBA, CDKN3, MPV17, IGF2BP2, NAPG, CRMP1, ORMDL1, HYLS1, PTCD3, SHARPIN, CCT5, TNFRSF12A, ARL16, VAMP8, NIFK,
FOXS1, CCDC74B, PCED1A, PRNP, CEP85, URI1, IKBKG, PPY, PIGBOS1, ORC3, PARP6, PTPN2, BCLAF1, PPM1D, MID1IP1, CASP3, DIMT1, DTX2, YAP1, COQ9, ZC3H11A, IDS, DPH7, SLC25A13, THAP12,
PRDX1, SPTLC2, EMP2, PCSK7, DTX3, PAICS, CTNNAL1, TXNDC9, HNRNPLL, AP3D1, FBXW9, OSBPL9, PATL1, SYCE1L, RFX5, CAPN2, HNRNPAB, DPYSL3, SMYD2, PDHB, ATG10, IL17RA, RPS4X, MED27, DNM1L,
CIAPIN1, TMCO1, TMEM263, CDKN2C, BCAT2, TMEM37, POLR1A, COL16A1, SRSF7, NUMA1, RANBP3, ACYP1, ASH2L, TMEM132A, HMCES, EXOSC6, SYNJ2, PKN1, RAI1, HMGB1, RETREG3, SDR42E1, SSBP1, ARCN1, MED14,
SEC22A, RCC1L, COX17, ELP5, COPS2, MTFR1L, DHX57, UTP6, HACD2, ACTG1, MRPS9, TANK, RPS8, RAB3GAP1, SPTLC1, EIF2S2, KDM4B, MED16, PAAF1, MAP1B, MTHFD2, HIRIP3, MKKS, PMF1-BGLAP, MRPL57,
NUCKS1, BROX, PLEKHO2, CMC2, GCN1, BEND7, SPPL3, LSM6, PTPRA, ARHGEF10, LBR, USP24, TMEM41B, SUGP2, FAM120B, MAGED1, COX7C, LIMS1, NLRP2B, PLCXD1, RAN, CSNK2A2, NDUFV3, HUS1, PORCN,
LMNB2, DDX27, RELT, MED13, ST20-MTHFS, RPTOR, GGA1, MLLT10, GGCT, ARHGAP11A, CD46, KLF3, MRPS16, INSIG2, S1PR3, SNX2, PIGX, YIPF5, C1orf174, CTNNA1, DCAF16, TSR1, CHID1, NENF, PTP4A2,
EPS15, TBL1XR1, PSMC2, MARVELD1, WDR77, RRM2, MLH1, PFDN1, LUC7L2, GTF3C4, PIGM, S100PBP, MRPL20, CD164, RPS6KA3, GDI1, COPS8, WBP2, BUB3, TCOF1, PTPN12, ATP5F1E, CALM1, INPP4A, ST13,
EIF4G1, RMDN1, CYFIP1, GTF2H2, BCKDHA, TSHZ3, ANKRD40, GMPR2, HSBP1, PSMB5, CTDSP1, CCZ1B, ATXN10, CREM, HMX2, THOC7, CGRRF1, IQSEC1, FXYD6-FXYD2, COL12A1, DCP1A, ALS2, RPP30, FUNDC2, MSL1,
CPA4, PARVG, ZNRF1, BCAT1, LIN9, SKA1, DHODH, PKNOX1, NUPR1, AP3M2, ENTPD4, TOMM22, CAMTA1, BAG2, BIRC2, TAF8, SLC35A5, DCTN4, CSTF2, POLR2D, RFT1, RFXANK, CKAP2, LCTL, SAMD11,
CD9, PWWP3A, GALNT17, ERBB2, PRR5, CDC23, FEZ2, RAB5IF, RGS19, WNK1, HNRNPA2B1, SLC39A9, GNL3, SMARCD2, MIMS1, KIF5B, SESN2, TASOR2, GTF2H4, PCBP4, STX3, FAM111A, EGFL7, CRIP2, MN1,
SFTPA2, PCGF1, RAB18, CTDSPL2, HSD17B10, C15orf40, ERBIN, CHKA, PAPSS2, YME1L1, PHLDB2, ATAD2, SLC25A15, GNAS, SAP130, ACAA1, CNDP2, SIKE1, DROSHA, ITM2C, ABHD14A-ACY1, CISD1, DONSON, CDV3, AP1M2,
POLR1D, HNRNPF, ASPH, ZBTB22, ABHD16A, PPP4R2, CPSF7, KCNMB4, TXNL1, ALKBH2, SELENOK, RBBP6, PIGS, MRS2, NOTCH2NLC, RAP1GAP2, ANAPC13, PRKRIP1, ZNF331, SCRN2, RPL36A-HNRNPH2, FBXO21, MDK, TTYH1, PER1,
AJUBA, HNRNPA1, UNC45A, AAR2, STK17A, RNF213, GPT2, LARP4, FAM110A, ZNF496, RPL4, STEAP3, TIMELESS, NPPB, NOL7, AK1, ATIC, FOLR2, PHKG2, CLCN3, IVNS1ABP, MAN1A2, ISG20L2, NME1-NME2, SCCPDH,
DST, MCL1, PRPF38A, ZNF7, PAFAH1B1, EPHB3, CHCHD7, HR, MRPS27, INO80C, RING1, NFRKB, PIP4K2C, TUBA3C, WDR26, MIA3, SCO1, NUP107, TFE3, DDIT4, SNAP29, GEMIN7, TNFRSF10B, CDKN1C, LRRC58,
CSNK1G3, ACKR3, SEC31A, MPV17L2, TACC1, SERTAD4, EEF1A1, RFC4, RPL7, DNAJC10, RRP1B, TTC23, DNAJC5, SCD, BHLHE40, AMPH, TPT1, ZSCAN32, RAD21, LAMC1, BZW1, MAP3K12, FAF1, SIL1, EZH2,
ANXA10, TMPO, AEBP1, FUNDC1, YBX3, AKAP8, CD40, COA7, RNPS1, KRT80, TUBGCP3, ZWILCH, KDELR3, GNL3L, SGCE, CSE1L, SLC25A51, EXOC3, FASTKD2, UBE2J1, NAE1, SAMD4B, SAYSD1, RPL12, RPL23A,
TUBB6, BRD9, SLC7A11, MAN1B1, TMEM115, KCTD2, STAU2, RPL14, RPSA, DPH5, SSH1, MASTL, YWHAQ, STMN1, DYNLL1, CSDE1, PMPCB, TLNRD1, MSX1, NAA40, COMMD7, ANKRD16, RACGAP1, KLHDC4, SP100,
DDX10, PEX11B, STAT3, NOP16, KIF2A, NAA20, P4HA2, CDYL, TBC1D14, ZNF394, JPT1, DNAAF5, CAND1, FLYWCH2, MRPS15, UBE4B, ADORA2B, MAD2L1, FAM117A, CNOT10, CAPZA2, COBL, SLC25A19, LPAR4, HCFC1,
EPHB2, MYCBP2, SERF1A, MYEOV, POM121C, RNASEH2A, LAMC2, CYCS, PBDC1, ACSL1, CEBPG, FNBP4, RSL24D1, PLEKHM2, SNUPN, C14orf119, AVPI1, SLC19A1, TP53INP1, RPL36AL, MAGEH1, URB1, EMILIN2, SELENOT, SETD7,
CCND2, NSMCE4A, GPBP1, SFPQ, TNNT1, ACSL3, NANP, NAB2, REEP2, MLLT1, PBRM1, RALA, ACTN1, NADSYN1, AFTPH, SAT2, TK2, NELFA, NSMCE2, EIF2AK2, CTU2, ARFGEF2, ACSS2, HSD11B1L, NUDC,
TTPAL, TMEM14B, CYB5A, PRELID1, LIN7C, AP5M1, SERINC3, PNPLA6, NIP7, SPC24, CAMK2D, ESYT1, ZFP36L1, TMEM203, SH3BP1, STXBP1, IGBP1, NOMO1, RNASE1, CHRFAM7A, MDP1, COG2, PLPP4, TMEM243, FOSL1,
ST3GAL2, RHBDF1, HNRNPU, CISD2, ARG2, PICALM, SLC39A13, BTN2A1, ING1, LRRC23, PRPF40A, DDX52, SPPL2A, ZMYM3, CSNK1G2, CPOX, RABL2A, RAB2A, ICE1, TCAIM, COLGALT1, CLTA, POTEF, MRPS33, NBPF1,
TMEM59, GALNT2, TMEM177, TRMT5, SCARB2, THY1, RPS27A, CLK3, TUBA1C, TMEM51, COTL1, GIT2, USP47, CALB2, CUL4B, CNIH1, ENTPD6, FKBP1B, SDHA, SLU7, UMAD1, ACTR3, APPL2, SLC9A3, FOXK2,
ELAVL1, BNIP2, RPS23, XPNPEP3, EXTL2, CHURC1-FNTB, USP4, SERTAD3, MPHOSPH6, ALDH18A1, PRKD3, KHDRBS3, SACK1G, ACYP2, CYB561A3, SGPL1, IFT52, ATP5F1A, SLC26A6, FTSJ3, SEH1L, STX18, OGDH, DTD1, JUN,
SNX9, GEMIN4, AK8, EIF2AK4, NDN, ING5, TMEM230, ACOT9, KRT33B, HIGD1A, LTAP1, FHL2, DCAF15, CNBP, AIMP2, VPS52, ZRANB1, CORO2A, NCOA5, PLAT, MCRS1, DYM, KRIT1, ADAM12, NTHL1,
PRR7, XRCC5, MAP3K4, ANLN, EBNA1BP2, RPL9, SNAPC5, TMEM254, MEAK7, GRPEL2, KATNAL1, RBM22, BTN3A2, TUBA1A, UBL3, PPP2CB, FAM204A, DCP1B, NDST2, IGF2R, ARL4D, PEX13, ACTL6A, DHX15, CFAP20,
KRT10, SYNJ2BP-COX16, WTIP, RAD51, PSMC3IP, SLC25A25, NME4, DEPDC5, TCHP, SLC27A5, SAMD8, DECR2, EVL, UAP1, KIF3C, TMEM214, ACOX1, CTC1, UTP18, AARD, C12orf75, TEDC1, COASY, GOSR2, DNAJC13,
PDF, SUPT20H, SECISBP2, AOX1, DAZAP2, WTAP, RAB11FIP1, INPP1, DNAJC11, DHRS13, MAGEB2, UBA5, L3MBTL2, NBEAL1, CYB5R1, IFI30, UQCRH, MAPK9, CHD1L, SEPHS2, MTFR2, MPRIP, RAB33B, ZNF618, NPRL2,
SPINDOC, RAB7B, BATF3, TMEM170A, PRKRA, GPR176, CPSF3, LAPTM4B, SF3B5, TMEM258, JRK, MIURF, TGFBRAP1, UBE2Q2, SNRNP27, MRI1, PDE2A, TMEM65, HCCS, SMCR8, FOXO6, RHOA, SNX3, TMEM43, SGF29,
CWC27, SEMA4F, DKC1, LGMN, SMIM19, TMEM127, RPAIN, CCDC77, SUPV3L1, TTYH2, AURKC, CUTC, FGF23, ILRUN, SNX6, DIS3L, GLIS2, ZW10, DLL3, KLK6, PTRH2, PHF6, NDST1, ALG12, CHSY1,
RNF121, ZNF316, PHGDH, TMEM248, PDP2, ERCC8, LATS2, ZNF326, GFM1, PACS1, PELO, HDDC3, EMC6, STRADA, LAMTOR3, DDX17, MSRB3, IFI27L1, DLG1, C6orf47, TUBG1, IPO7, ZWINT, SLC35E1, ITGB1,
TGIF1, ATP5F1C, ERGIC2, USP21, MPHOSPH9, KAT6A, RNF8, S100A13, MNT, SLC29A4, FBXL3, ETV4, EIF1AX, SEC61A2, RGS10, COQ6, CDKN1B, NUP153, CRYGS, MANF, SNAI1, SPOP, CD2AP, TMEM18, CDK2AP1,
CRTAP, KPNA3, RNASEH1, PIANP, CFAP58, SEC14L2, ACOT13, APBB2, RHOBTB3, TFG, TMEM183A, TRIM58, PNISR, CSRNP2, SNAPC3, TGFB2, ESRRA, PDE7A, DBF4, MAGEF1, XTBD1, KATNA1, CABIN1, HSPA12A, ZDHHC5,
GEMIN5, SFXN2, HMGB2, EID2B, RAB4A, SH3BGRL3, COL4A1, WNT5B, NT5C2, PPP6C, DDX23, LMO4, KLHL2, GUF1, TUBB2A, P3H3, R3HCC1L, ATL3, RTL8C, STMP1, WFDC3, B4GALT7, BRIX1, ZNF668, NAXD,
MIEF2, COQ10B, STAMBPL1, CCNL1, C19orf25, SENP2, FSCN1, PRIM1, SYT17, ILF2, KPNB1, VASH1, PTPN21, SBNO2, MRPS17, FAT1, JTB, MRFAP1L1, LBHD1, ENOSF1, SMURF1, TTC8, SERPINA1, DPEP2, RAD17,
FAM120A, PTPRF, STK24, SLC67A2, EPM2AIP1, COQ5, PTPN9, TUT4, MED21, CASC3, CBX5, TAF13, UHMK1, SFT2D1, TRAPPC2, PPP1R12C, ST6GALNAC5, ZNF134, CCBE1, LAMTOR5, IL31RA, WASHC2A, DHRS2, TYSND1, IQCE,
PIP5K1C, STK17B, GDF11, COIL, RIPK1, APMAP, TMEM70, MELTF, TMEM201, FEM1B, ALG1, NCOA7, SDHD, BRK1, ALYREF, TOR4A, ADAMTS12, NOP58, VAMP5, FLRT2, TSLIG2, ABCE1, PFN2, METTL23, ZFP91,
CNN1, LRWD1, CKAP4, ELAC1, PCGF5, GRSF1, WASHC2C, TBC1D22B, SLC39A1, LONP1, SVIP, NAP1L1, C1orf159, EIF2AK1, ZFP64, RCAN2, TRAPPC1, EIF3A, RNPEPL1, DNAJC9, TBC1D20, PRIM2, OLA1, PRPF19, PTPRG,
ZNF45, NCAPD2, BCORL1, MED4, PPP2R2A, CHCHD2, ETAA1, MMADHC, VKORC1L1, SBF1, GTF2IRD2B, PAPOLA, CAB39, ARHGEF12, LMAN2L, FURIN, PMEPA1, PRPS1L1, RBM15B, IFNGR1, RGMA, KMT5B, NEK6, GLB1L, ARRDC3,
VMA22, TSR3, LPCAT1, LIN7B, BCL11A, PPA1, HSD17B8, RPL5, NT5DC3, ACVR1, PPM1N, TMA7, RTN4, WWC3, PSMB8, NNT, NR6A1, CCDC47, NPM1, NCBP2AS2, METTL2B, POMZP3, ORMDL3, PHETA1, NUP85,
TSPAN10, DCTD, CUL9, NFIL3, TRIM25, ELF2, DOCK1, PCLAF, CCNE1, USP48, DLGAP3, PANK2, SPARC, EIF3K, NIPA1, E2F2, VPS45, RBM25, FAM114A2, ATP5PD, ZBTB47, TRIM16, STX12, EEF1AKMT2, SRSF8,
PCBD1, PARD3, GPHN, ZNF503, EIF5, ATP5PF, PRDX3, GNA12, KCNK1, GLG1, ARHGAP35, NPTN, DDB1, LDHB, GRAMD4, GSTA4, DOHH, MRPL9, HSPA14, TIPIN, SERPINE1, UBE2E2, EDEM1, RYBP, METTL2A,
MYD88, TPM4, CDK5RAP2, STX1A, C21orf58, CHAF1B, ZNF446, CEP41, SKA3, ARAF, PVR, ZSCAN21, SELENOI, FKBP10, MYO1B, BUB1, CCT4, KTN1, KIF5C, ARGLU1, LCLAT1, DNAAF2, TRIM44, FTO, ECPAS,
FZR1, PSMB1, KANSL3, ATF7IP, TMED7, AADAT, MMP24, YLPM1, TXNDC5, VPS41, ACVR1B, TPD52L1, CDR2, PYGL, TTI1, NRIP1, RNF2, MPLKIP, RMND1, HDGF, BCL9, DDX42, HEATR3, CEP72, UBE2A,
DDX24, SHQ1, WDR41, PAOX, ATXN3, YWHAH, MOXD1, EMB, RSRC2, WSB1, HMGN2, PHF12, RAB27A, TEX2, ARRB1, REPS1, PLCD1, DAGLB, NECAP1, FECH, NMD3, EIF2A, ECT2, SNX5, ZNF462,
COG5, LARP1, MYO10, LAMTOR2, TMOD3, NOB1, NDFIP2, ZNF260, PERP, PROC, JPT2, CCNDBP1, SAR1B, TPGS2, MSL3, PTMA, EIF5A2, CUL2, VCL, SOCS4, EXOC5, TIMCC, SLK, NBPF15, PIP4K2B,
OAZ1, CDK19, UBE2G1, PLSCR3, MARK3, HERPUD1, PPP1CB, MTX2, KIF3A, IQCC, TTF1, REXO5, ZNF691, LGALS8, LAMC3, HSPD1, EIF2B1, ENY2, CASK, MANEAL, KDM3B, CCDC57, C5orf24, SLC43A3, GART,
GID8, DEMA1, UBE2O, RITA1, WDR20, LRPPRC, NINL, UQCC3, RXRA, KIAA0232, CBX8, IPO13, RPL13A, LSM14A, PANK3, NUDCD2, DUSP11, HNMT, TSLIG3B, MRPL48, NR2C2, GMPS, ORC6, KATNBL1, TBC1D16,
PHYH, IL32, GPX1, TCP1, BIRC6, JAGN1, SLC25A36, TCF7L1, GBE1, TMEM41A, ZNF579, KIAA1191, NIPBL, TOR1A, FOXM1, ZNF514, GANC, METTL21A, ATF3, UFSP2, GATD1, SCFD1, MRPL37, CCDC86, PDGFRL,
LTBR, ZXDC, SDHC, NDUFAF8, SLC45A3, WDR12, PFDN6, CAMKK2, TMSB15B, ALG14, PRKCA, COPA, GFM2, SIK2, DYRK2, AP3S1, ETV3, PKN2, DRAP1, ISG20, RBM17, LIAS, TAOK2, ASS1, PDIA5,
BRIP1, NACA, CALML4, HSPA1B, PSMA1, GLIPR2, TFB1M, CSTF2T, AKT1S1, SUCLG2, PPM1J, ANXA8L1, TAGLN, DNMT3A, ZNF138, SLC25A5, PSMA2, SLC25A4, PEBP1, ADCY7, ZNF76, UQCC1, LIMK1, TUBB, VHL,
EWSR1, FNTA, EEF1E1, ARHGAP21, RNASE7, PKIB, C8orf88, ATP11A, TCTN3, TYW2, POLDIP2, SLC68A1, BCCIP, IL6ST, HMGCL, DDX50, RBM10, ZNF22, COG3, SLC38A7, NAGA, CHORDC1, DCHS1, SEMA3C, ZNF189,
KRT7, EIF3H, GOLGA7, CBX6, NR1D2, NUP205, DAXX, NDC1, GTF2H3, USP54, SPACA6, CKS2, USP3, GFOD1, C2orf68, STAG2, TRIM22, MTMR4, FIP1L1, JADE2, ZBED1, COXFA4, PHRF1, ALDH1L1, DRAM2,
UBN1, CCNT2, PITX1, DPM1, NFIB, SLC16A1, DGAT2, SCAF4, SCMH1, TKFC, RPS26, PRR13, NUP62, AGO3, OXCT1, ORAI1, CEP78, IDI1, NR1H3, MAD2L1BP, B4GALT3, STX6, CEP250, CAPZA1, URB2,
D2HGDH, MYOF, ZNF480, EFR3A, VPS26C, MAP2K1, RNF139, PSMC6, AK6, MGAT5B, PCBP1, PSEN1, SCAF11, CTCF, PABPC1L, MRPL51, GDPD5, CENPF, CDC25A, CEP152, SMURF2, PPID, PIAS3, DUT, THADA,
RAP1B, NUDT19, PDE4DIP, EPAS1, POLGARF
